# CPC013 HEPG2 6H-BRD-K97764662-10.0

Organism: Homo sapiens
Source: Enrichr library LINCS L1000 Chem Pert
Set type: genes differentially expressed after treatment with a drug or compound
Resource: https://clue.io/

Up-regulated or higher (21):
- AASS (aminoadipate-semialdehyde synthase)
- ARAP2 (ArfGAP with RhoGAP domain, ankyrin repeat and PH domain 2)
- CCL25 (C-C motif chemokine ligand 25)
- CDHR1 (cadherin related family member 1)
- CLPX (caseinolytic mitochondrial matrix peptidase chaperone subunit X)
- CPSF1 (cleavage and polyadenylation specific factor 1)
- DIAPH1 (diaphanous related formin 1)
- DOP1A (DOP1 leucine zipper like protein A)
- DPM3 (dolichyl-phosphate mannosyltransferase subunit 3, regulatory)
- DSP (desmoplakin)
- ELK4 (ETS transcription factor ELK4)
- ERLIN1 (ER lipid raft associated 1)
- FAM234B (family with sequence similarity 234 member B)
- FLAD1 (flavin adenine dinucleotide synthetase 1)
- GZMA (granzyme A)
- HSD17B11 (hydroxysteroid 17-beta dehydrogenase 11)
- LINC00588 (long independently transcribed non-coding RNA 588)
- MNAT1 (MNAT1 component of CDK activating kinase)
- PTK2B (protein tyrosine kinase 2 beta)
- RBM15B (RNA binding motif protein 15B)
- SYNGR3 (synaptogyrin 3)

Down-regulated or lower (15):
- CEP85 (centrosomal protein 85)
- DENR (density regulated re-initiation and release factor)
- ACSF2 (acyl-CoA synthetase family member 2)
- CCDC177 (coiled-coil domain containing 177)
- MELK (maternal embryonic leucine zipper kinase)
- NCK2 (NCK adaptor protein 2)
- GFAP (glial fibrillary acidic protein)
- PPIA (peptidylprolyl isomerase A)
- SOS2 (SOS Ras/Rho guanine nucleotide exchange factor 2)
- CCNB1 (cyclin B1)
- GINS3 (GINS complex subunit 3)
- COL4A3 (collagen type IV alpha 3 chain)
- TDRD3 (tudor domain containing 3)
- CAPN9 (calpain 9)
- ATF5 (activating transcription factor 5)
